# C18orf21

Organism: Homo sapiens
Source: CM4AI KOLF21J CRISPRi Gene Perturbation Atlas, Harmonizome

Up-regulated genes (256):
AADACL3, ABCF3, ABHD14A, ACP3, ACP7, ADAMTS18, ADGRD2, ADH6, AHCYL1, ANKRD33, APLN, APOC2, ARV1, ASPA, ATP6V1G2, BCL6B, BDKRB2, BIRC5, BMP2, BRDT, BTBD19, BTN1A1, BZW2, C13orf46, C19orf73,
C1orf216, C20orf203, C22orf42, C5orf58, C7orf25, CASP8, CCDC172, CCDC184, CCDC88B, CCL25, CCNB1, CD200R1L, CD8B, CDK20, CELSR3, CENPVL3, CHST9, CLEC2L, CLEC4G, CMKLR2, CNTD1, COLEC11, CR2, CRLF2, CRYBA4,
CSTL1, CYB5B, DNAH7, DPH1, DPPA5, DUSP9, ECT2L, ELFN1, ERFL, ERICH5, ERVW-1, ESAM, ETV2, EYA4, F10, FABP12, FAM151A, FAM240C, FAM3B, FAM43A, FAM78A, FBLN2, FBXO4, FGF18, FKBP3,
FRMPD2, FRZB, GABRG1, GDNF, GH1, GPAT2, GPHA2, GPR150, GPR68, GPR85, GSDMD, H4C13, HBZ, HIGD1B, HPSE, HYAL3, IGFL4, IKZF1, IRS1, ITGB7, JAZF1, JCAD, KASH5, KCNA3, KCNA5,
KCND1, KCNH1, KCTD19, KCTD21, KIF12, KLB, KLHDC1, KLHL10, KLK12, KRT86, LAPTM5, LEO1, LMO1, LONRF2, LRRC73, LTC4S, LY6G6D, MB, MEIG1, MFAP4, MFSD6L, MGAM, MGAT4A, MGRN1, MMP28,
MRPL22, MS4A6E, MSMP, MYO15A, MYO7A, NAT16, NBPF10, NDUFS6, NEIL1, NHERF4, NIPSNAP3B, NLRC5, NOL6, NOX1, NPAS4, NPIPA6, NPIPA9, NRBP2, NRG4, OAT, OR13A1, OR14A16, OR4D1, OXCT2, OXTR,
PAH, PARP15, PCDH19, PCDHB9, PCDHGA1, PENK, PGA5, PHEX, PHF1, PIWIL4, PLA1A, PLA2G10, PLEKHH3, PNMA8B, PODNL1, POLR2H, PPFIA4, PRSS50, PSMA8, PTGDR, PTGER2, PTX3, PYGB, PYGM, R3HDM2,
RAB7B, RASSF5, RBM47, RBPJL, RGPD3, RIMOC1, RTL5, SACK1B, SACK1E, SAXO4, SCARF1, SCN1A, SEC14L5, SERF1B, SERPINB1, SERPINF2, SF3A3, SH3TC2, SHC2, SHISAL2A, SIX1, SLC15A1, SLC45A1, SLC47A2, SLC49A3,
SLC51B, SLC7A9, SLCO2A1, SMIM38, SMTN, SNAP25, SPATA16, SPATA9, SPIB, SPIN4, STK36, SV2C, SYT5, TAF7L, TAMALIN, TENT5D, TEX48, TIE1, TMEM121B, TMEM179, TMEM229B, TMEM255B, TMEM272, TMEM74B, TMOD4,
TP63, TPH1, TRIM2, TRIM24, TRIM34, TRIM39, TRIM58, TRIM69, TRPM2, TRPV3, TTLL8, TXK, UNC13D, VASH1, VCX3A, VIT, VSTM2A, VWC2L, WWP2, XKR9, ZBTB22, ZMYND19, ZNF225, ZNF25, ZNF432,
ZNF563, ZNF572, ZNF688, ZNF77, ZNF804A, ZPBP
